Organism: Homo sapiens
Source: Enrichr library LINCS L1000 Chem Pert
Set type: genes differentially expressed after treatment with a drug or compound
Resource: https://clue.io/

Up-regulated or higher (132):
- AASS (aminoadipate-semialdehyde synthase)
- ABCA5 (ATP binding cassette subfamily A member 5)
- ACTG1 (actin gamma 1)
- ACTL7B (actin like 7B)
- ADCK2 (aarF domain containing kinase 2)
- ADCYAP1 (adenylate cyclase activating polypeptide 1)
- ADRA2A (adrenoceptor alpha 2A)
- AGTR1 (angiotensin II receptor type 1)
- AHNAK (AHNAK nucleoprotein)
- AHR (aryl hydrocarbon receptor)
- AIMP2 (aminoacyl tRNA synthetase complex interacting multifunctional protein 2)
- AKIRIN2-AS1
- AKR1A1 (aldo-keto reductase family 1 member A1)
- ALG12 (ALG12 alpha-1,6-mannosyltransferase)
- ALG8 (ALG8 alpha-1,3-glucosyltransferase)
- AMDHD2 (amidohydrolase domain containing 2)
- AMPD2 (adenosine monophosphate deaminase 2)
- ANGPTL2 (angiopoietin like 2)
- ANO2 (anoctamin 2)
- AP2S1 (adaptor related protein complex 2 subunit sigma 1)
- APOE (apolipoprotein E)
- APOO (apolipoprotein O)
- ARHGAP28 (Rho GTPase activating protein 28)
- ARHGEF15 (Rho guanine nucleotide exchange factor 15)
- ARHGEF2 (Rho/Rac guanine nucleotide exchange factor 2)
- ARHGEF3 (Rho guanine nucleotide exchange factor 3)
- ARID4A (AT-rich interaction domain 4A)
- ARL4C (ARF like GTPase 4C)
- ARPC4 (actin related protein 2/3 complex subunit 4)
- ASIC2 (acid sensing ion channel subunit 2)
- ATP11A (ATPase phospholipid transporting 11A)
- ATP2B1 (ATPase plasma membrane Ca2+ transporting 1)
- ATP6V1C1 (ATPase H+ transporting V1 subunit C1)
- BAZ2A (bromodomain adjacent to zinc finger domain 2A)
- BGN (biglycan)
- BIN1 (bridging integrator 1)
- BLVRB (biliverdin reductase B)
- CACNA1C (calcium voltage-gated channel subunit alpha1 C)
- CACNG4 (calcium voltage-gated channel auxiliary subunit gamma 4)
- CACNG5 (calcium voltage-gated channel auxiliary subunit gamma 5)
- CALM1 (calmodulin 1)
- CCL19 (C-C motif chemokine ligand 19)
- CCL25 (C-C motif chemokine ligand 25)
- CCND2 (cyclin D2)
- CCR9 (C-C motif chemokine receptor 9)
- CDC14A (cell division cycle 14A)
- CDC40 (cell division cycle 40)
- CDK19 (cyclin dependent kinase 19)
- CDKN2D (cyclin dependent kinase inhibitor 2D)
- CENPE (centromere protein E)
- CENPS (centromere protein S)
- CEP76 (centrosomal protein 76)
- CFH (complement factor H)
- CHMP1B (charged multivesicular body protein 1B)
- CHST3 (carbohydrate sulfotransferase 3)
- CLDN7 (claudin 7)
- CLPB (ClpB family mitochondrial disaggregase)
- CNMD (chondromodulin)
- CNOT7 (CCR4-NOT transcription complex subunit 7)
- CNPY2 (canopy FGF signaling regulator 2)
- CPD (carboxypeptidase D)
- CPS1-IT1 (CPS1 intronic transcript 1)
- CRLF3 (cytokine receptor like factor 3)
- CUL9 (cullin 9)
- CXCL13 (C-X-C motif chemokine ligand 13)
- CYLD (CYLD lysine 63 deubiquitinase)
- CYTH1 (cytohesin 1)
- DDX19A (DEAD-box helicase 19A)
- DDX28 (DEAD-box helicase 28)
- DPM2 (dolichyl-phosphate mannosyltransferase subunit 2, regulatory)
- DTNB (dystrobrevin beta)
- EPS8L1 (EPS8 signaling adaptor L1)
- ESR1 (estrogen receptor 1)
- FBXO9 (F-box protein 9)
- FDFT1 (farnesyl-diphosphate farnesyltransferase 1)
- GMFB (glia maturation factor beta)
- GRIN1 (glutamate ionotropic receptor NMDA type subunit 1)
- H2AZ2 (H2A.Z variant histone 2)
- HLA-DMA (major histocompatibility complex, class II, DM alpha)
- HLF (HLF transcription factor, PAR bZIP family member)
- HNF4G (hepatocyte nuclear factor 4 gamma)
- HOXA11 (homeobox A11)
- ICOS (inducible T cell costimulator)
- IL16 (interleukin 16)
- IRS4 (insulin receptor substrate 4)
- ITCH (itchy E3 ubiquitin protein ligase)
- JPT2 (Jupiter microtubule associated homolog 2)
- KLF9 (KLF transcription factor 9)
- KPNB1 (karyopherin subunit beta 1)
- LAMA2 (laminin subunit alpha 2)
- LAMB4 (laminin subunit beta 4)
- LCK (LCK proto-oncogene, Src family tyrosine kinase)
- LINC01565 (long independently transcribed non-coding RNA 1565)
- MRPL11 (mitochondrial ribosomal protein L11)
- NFE2L2 (NFE2 like bZIP transcription factor 2)
- NPM1 (nucleophosmin 1)
- NUDT21 (nudix hydrolase 21)
- PAIP1 (poly(A) binding protein interacting protein 1)
- PAX4 (paired box 4)
- PKP3 (plakophilin 3)
- PLCE1 (phospholipase C epsilon 1)
- POLE2 (DNA polymerase epsilon 2, accessory subunit)
- POU5F1P4 (POU class 5 homeobox 1 pseudogene 4)
- PPIL2 (peptidylprolyl isomerase like 2)
- PPP2R5C (protein phosphatase 2 regulatory subunit B'gamma)
- PROM1 (prominin 1)
- PTGES (prostaglandin E synthase)
- PTPN22 (protein tyrosine phosphatase non-receptor type 22)
- PTPRC (protein tyrosine phosphatase receptor type C)
- R3HDM4 (R3H domain containing 4)
- RAC2 (Rac family small GTPase 2)
- RACGAP1 (Rac GTPase activating protein 1)
- RAD50 (RAD50 double strand break repair protein)
- RBM6 (RNA binding motif protein 6)
- REEP5 (receptor accessory protein 5)
- RNH1 (ribonuclease/angiogenin inhibitor 1)
- SH3BP5 (SH3 domain binding protein 5)
- SPAG7 (sperm associated antigen 7)
- SPEN (spen family transcriptional repressor)
- SSBP2 (single stranded DNA binding protein 2)
- STUM (stum, mechanosensory transduction mediator homolog)
- TBC1D1 (TBC1 domain family member 1)
- TBXA2R (thromboxane A2 receptor)
- TCF12 (transcription factor 12)
- TMEM106C (transmembrane protein 106C)
- TMEM156 (transmembrane protein 156)
- TNPO2 (transportin 2)
- TRAPPC11 (trafficking protein particle complex subunit 11)
- UCP3 (uncoupling protein 3)
- VAV3 (vav guanine nucleotide exchange factor 3)
- XK (X-linked Kx blood group antigen, Kell and VPS13A binding protein)
- ZNF365 (zinc finger protein 365)

Down-regulated or lower (127):
AAGAB, ABCC6, ACO2, ACRV1, ADAM20, ADRB2, ADSS2, AGER, AKTIP, ALOX5AP, ANKRD2, ARHGAP26, ARHGAP35, ARPP19, ASCL1, ATP2A2, ATXN7L1, AVEN, BBS7, BEND5, C1orf56, C3, CALCRL, CALM3, CANT1,
CASKIN2, CASQ2, CCNC, CD1B, CD44, CDC14B, CDC25A, CEP97, CGREF1, CHML, CLEC5A, CLOCK, CLTB, CNPY2, CNTLN, COPB2, CRKL, CTSE, CYP2A7P1, CYP2D6, DAPK3, DDB2, DENR, DMWD, DOCK6,
DPF2, DSC2, DTX2, EFCAB14, EPM2A, EPRS1, FASTKD2, FAT2, FCAR, FHL1, FIS1, FMO5, FN1, FTSJ1, FZD7, GABPB1-IT1, GART, GJB3, GMNN, GNAO1, GNB1, GOLGA8A, GPD2, GRAMD1C, HDGFL3,
HPCAL4, HSPA1A, ICAM3, ID4, IFNA2, IL6, ILF2, ILK, KCND2, KXD1, LBR, LGALS3BP, LHCGR, LRRC41, MAPKAPK2, MCOLN1, NHLRC2, NPRL2, NR0B1, NT5DC2, NUP133, NUS1P3, PSMB10, RASA1, RECK,
RERGL, RETREG2, RFC2, RPL18, RSU1, SKIC8, SNCA, STX4, SYNRG, TBC1D16, TBC1D31, TIAM1, TMEM258, TP53BP1, TRIB1, UBE2L6, WNT6, ZNF783, ZNF79, ZNHIT2, ZNHIT3, ZNHIT6, ZSCAN18, ZSCAN2, ZSCAN5A,
ZSWIM1, ZWILCH

Set: CPC005 HT29 24H-periplocymarin-10.0
